Elagolix sodium_A549
Homo sapiens, Harmonizome dataset Tahoe Therapeutics Tahoe 100M Perturbation Atlas

Elagolix sodium perturbation in A549 cell line (Tahoe Therapeutics)

Set type: drug perturbation
Association: gene-drug perturbation associations by differential expression of gene following drug perturbation
Measurement: gene expression by RNA-seq

Increased expression (100):
IGFBP3, NDRG1, EGFR, ACTG1, CD55, UACA, PITPNC1, EFNA5, MCL1, STC1, AKAP12, HMGA2, VIM, FTH1, IGFBP1, THSD4, HERC4, TNS1, ITGA2, EGR1, GBE1, LTBP4, SRRM2, PYGL, HIVEP2,
CCDC88A, SAMD4A, SHANK2, ST6GAL2, ERN1, AXL, ABL2, POTEF, ZSWIM6, AADAC, BACE2, DCBLD2, SIPA1L3, MUC5AC, VEGFA, LIMCH1, MYO1E, LAMC2, OPTN, MYO9A, PHLDA1, LOC112694756, DAPK1, GRB10, SLC35F3,
RAD51B, EPAS1, RBCK1, FN1, PRG2, CXCL8, ANXA2, ALCAM, FBXO17, LAMA5, LRRFIP1, GNPDA1, CD68, MSN, ZFP36L1, SETX, AGO2, RPS12, BTG1, PPP1R15A, ST3GAL1, KCNMA1, RPL37A, IFI6, TEAD1,
ERRFI1, RPS2, DOCK5, NPAS2, RACK1, BPTF, SERPINB1, ERC1, STEAP3, HSP90AA1, TANC2, CREBBP, ITGB4, CEMIP2, PMEPA1, NCOR2, MAP7, DHRSX, INTS6, BNIP3L, AHNAK2, PDLIM5, FAT1, HIVEP1, PRKCE

Decreased expression (100):
SERPINE1, FTL, GAPDH, USP3, SPTBN1, PTMA, ARHGAP26, NAMPT, KCTD9, MT2A, ITGB1, STAT1, SPAG9, KDM3A, HELZ, TXNRD1, MT1X, MDM2, DGKD, PGK1, TMSB10, CYP24A1, TOP2A, VEZT, GOLGA4,
AGFG1, RICTOR, FNDC3B, HSPA5, PTPRJ, TKT, HIF1A, NAP1L1, ERO1A, UBR5, TRIO, RBPJ, AKR1C2, PABPC1, ECT2, RPS19, VMP1, CANX, PHLDB2, NUCKS1, EIF4A1, BIRC6, AHNAK, OGA, UBC,
FGD6, PARP14, RRBP1, NCOA7, SBF2, PARD3, HNRNPU, NPEPPS, RPS24, RPLP1, RPS6, TM9SF3, IGFBP4, DENND4C, BHLHE40, PUM2, EIF4G2, ADAM17, EREG, PAPPA, COXFA4L3, OLA1, CNOT2, YWHAZ, PDE4D,
ANKRD11, ALDH1A1, ARL5B, NUP58, RBM39, FMNL2, ARL6IP1, MAP3K2, USP34, WAC, PTBP3, KMT2C, KLF6, HSPD1, YWHAE, IGF1R, AP3B1, LRPPRC, UBA2, RAD21, S100A10, CMIP, UBA6, TPT1, GPCPD1
